Set: CPC002 HCC515 24H-mometasone furoate-10.0
Species: Homo sapiens
Database: Enrichr library LINCS L1000 Chem Pert
Set type: genes differentially expressed after treatment with a drug or compound
Resource: https://clue.io/

Up-regulated or higher (48):
DNAJA2, ATP2B1, REEP4, BUB1, BEX4, BCAP29, SOX11, CYP1A2, WSB2, GTF2H2B, APOBEC3B, WIPF2, TRIM13, AGO2, IPPK, PCM1, APOBEC3A, CLCNKB, ASGR2, EPS15, FAM135A, EHD2, DDX6, GOLGB1, COX7A2L,
PLPP3, PLA2G2E, IFT81, ARFIP1, LGI1, POU5F1P4, BCL7A, EPB41L3, CLSTN3, ACOX3, EDA, DNAH3, CREBBP, CEP85, ATXN10, C11orf71, BTBD2, HFE, RIGI, NPEPL1, FN1, CSNK1E, WNT7A

Down-regulated or lower (76):
ABCA5 ABCA6 ACTL7A ADCK2 AMD1 ANAPC5 ANKRD2 ANKRD27 AOAH AQP1 ARHGAP35 ASS1 BCLAF1 BOP1 BRD3OS BTN2A2 C6orf62 CARMIL1 CCL5 CDV3 CEBPB CEP135 CEP76 CHRNA4 CMAS
COX7A2 CPNE6 CRY2 CTRB2 CTRL CTSD CYLD CYP2A7P1 DECR2 DPY19L2P2 DTX2 DUSP26 EID1 ERLIN1 F7 FGA FOLH1 FOXC2 GABRG2 GAPDH GPATCH3 GPLD1 H2BC8 IDUA IMPG1
IVD KIF22 LHX1 LINC00574 MARS1 MPP3 MVB12B NR3C1 PIGB PRPF18 RECK RGS9 SATB1 SEC63 SH3BP5 SMC4 TAF7L TCERG1 TFAP2A TFDP1 TGFB3 TOMM34 VIPAS39 WASF3 XBP1
ZKSCAN4
